Organism: Homo sapiens
Source: Harmonizome dataset LINCS L1000 CMAP Signatures of Differentially Expressed Genes for Small Molecules
Set type: small molecule perturbation
Association: gene-small molecule associations by differential expression of gene following small molecule perturbation
Measurement: gene expression by L1000 assay

Increased expression (123):
FOSL2 CBLB FOSL1 HOXA7 KRT19 CHRDL1 ANXA10 PCSK5 ADGRG2 DDIT4 HMOX1 TSC22D3 LXN PTX3 FBLN1 GCLM FAM13A ANGPT1 ABHD4 GOLPH3L PPARG RBKS DHRS3 SLC2A1 RGS2
CYP1B1 SMAD3 ABCC3 ALDH1A3 MFAP2 PSAP SFRP4 DNAJB1 HOXA5 DUSP4 RIOK3 CHAC1 GULP1 1060P11.3 KAZN MYC ATP1B1 FZD7 ICAM2 HSPA6 JCHAIN DCLK1 LIMCH1 FTH1 RND3
SKAP2 AKR1C2 ANXA4 IDH1 TXNRD1 AKR1B10 VCAM1 HBD HBB MINDY1 SDC1 WARS1 PRKAR2B BLVRB SQSTM1 SEL1L3 UPP1 GDF15 TSKU COL11A1 TAC1 TCEA2 GPM6B HSPH1 TKT
GAREM1 TRIM2 PIR AKR1C1 TMT1A RAP1GAP NRIP1 PDGFD TRIM16 ZFPM2 CCL5 HSPA1A ASNS GDPD5 ME1 CD8A KLHDC2 DPYSL3 PLEKHM1 CRTAC1 TNFRSF21 NQO1 FRZB IGL PRKCD
HOXA4 HOXB2 GPX2 HSPE1 MFAP4 LGALS3BP AKR1B1 SLC6A8 AKR1C3 PLBD1 MAN1A1 SNAI2 SLC7A7 KRT13 PRKACB PLIN2 HOXB7 CYP4B1 NETO2 HOXB5 LOXL1 CTSK GCLC

Decreased expression (57):
- AGR2 (anterior gradient 2, protein disulphide isomerase family member)
- AHSG (alpha 2-HS glycoprotein)
- APOA2 (apolipoprotein A2)
- ARID5B (AT-rich interaction domain 5B)
- C3 (complement C3)
- CCN1 (cellular communication network factor 1)
- CD59 (CD59 molecule (CD59 blood group))
- CLDN3 (claudin 3)
- CNN3 (calponin 3)
- COL4A2 (collagen type IV alpha 2 chain)
- CYP2E1 (cytochrome P450 family 2 subfamily E member 1)
- DLK1 (delta like non-canonical Notch ligand 1)
- DMD (dystrophin)
- EFHD1 (EF-hand domain family member D1)
- EREG (epiregulin)
- ESR1 (estrogen receptor 1)
- EVL (Enah/Vasp-like)
- F3 (coagulation factor III, tissue factor)
- FGF9 (fibroblast growth factor 9)
- GREB1 (growth regulating estrogen receptor binding 1)
- HAL (histidine ammonia-lyase)
- HLA-DQA1 (major histocompatibility complex, class II, DQ alpha 1)
- ID2 (inhibitor of DNA binding 2)
- IFIT1 (interferon induced protein with tetratricopeptide repeats 1)
- IFITM1 (interferon induced transmembrane protein 1)
- IFITM2 (interferon induced transmembrane protein 2)
- IFITM3 (interferon induced transmembrane protein 3)
- IGFBP7 (insulin like growth factor binding protein 7)
- ISG15 (ISG15 ubiquitin like modifier)
- KIF5B (kinesin family member 5B)
- KRT1 (keratin 1)
- KRT23 (keratin 23)
- LRIG1 (leucine rich repeats and immunoglobulin like domains 1)
- MCAM (melanoma cell adhesion molecule)
- MUC5B (mucin 5B, oligomeric mucus/gel-forming)
- MYBPC1 (myosin binding protein C1)
- PEG10 (paternally expressed 10)
- PEG3 (paternally expressed 3)
- RCAN1 (regulator of calcineurin 1)
- RDX (radixin)
- SCGB1D2 (secretoglobin family 1D member 2)
- SCGB2A1 (secretoglobin family 2A member 1)
- SCGB2A2 (secretoglobin family 2A member 2)
- SDC2 (syndecan 2)
- SERPINA1 (serpin family A member 1)
- SKP2 (S-phase kinase associated protein 2)
- SLC24A3 (solute carrier family 24 member 3)
- SPDEF (SAM pointed domain containing ETS transcription factor)
- ST6GALNAC2 (ST6 N-acetylgalactosaminide alpha-2,6-sialyltransferase 2)
- TFF3 (trefoil factor 3)
- TFPI2 (tissue factor pathway inhibitor 2)
- THBS1 (thrombospondin 1)
- TIPARP (TCDD inducible poly(ADP-ribose) polymerase)
- TNNT1 (troponin T1, slow skeletal type)
- TRPS1 (transcriptional repressor GATA binding 1)
- TUBA1A (tubulin alpha 1a)
- WIF1 (Wnt inhibitory factor 1)

Gene list: BRD-K51290057_-666_MCF7_6.0_h_10.0_um
